Organism: Homo sapiens
Source: Harmonizome dataset CM4AI KOLF21J CRISPRi Gene Perturbation Atlas
Set type: gene perturbation
Association: gene-gene perturbation associations by differential expression of gene A following perturbation of gene B
Measurement: gene expression by RNA-seq

Increased expression (213):
CD1C, KCNJ1, FETUB, DMRTC1B, OLIG2, SULT1A2, NFAM1, SCNN1G, TRPV6, MUC5B, DAPP1, LRRC55, TMEM176B, TXNDC8, GLUD2, HES3, SOX14, PKD1L1, OR10A2, GJB3, OR1L6, EDDM3B, CYP27B1, HMX3, AIPL1,
FAM9B, CCDC83, PRSS21, SOST, ADAMTS18, PTGS1, PRDM16, TRPC5OS, CELA1, CPB1, F2, MEIKIN, ADAT3, HBZ, WNT16, ACOT12, CD3D, SERPINA11, LOC124909439, TAS2R60, MYH6, C9orf43, PLCZ1, ABCC11, IQCF1,
GC, GCSAM, MCHR2, ZNF726, GIPC3, FAM90A12, CPNE8-AS1, NOTCH2NLB, PNMA8C, H4C12, DUSP29, ERVW-1, CES4A, ABCA8, PNPLA1, ATP13A4, OR2A25, SLC6A4, UCN, SLC5A9, SLC5A1, ZNF503, SLC26A1, IL36G, ZNF436,
ACTL10, RGS22, TLR8, AKR1E2, FCGR2A, FCGR2B, TRIM60, CCDC13, PCDHA9, IZUMO3, PSD2, ARHGAP20, KLF4, ADAM2, PSKH2, MAB21L1, CGB7, PCDHGA3, ISL1, TEX19, COL17A1, TIGD3, TEKT1, LCN9, OXGR1,
KCNA6, EDN3, LCT, EXTL1, DQX1, SERPINB11, GCOM1, NANOGNB, TTC16, KLK5, UBXN10, LHX2, LRRC25, KCNA1, OPALIN, ADAM18, GBX2, PPP1R27, C10orf105, HIGD2B, OR5B2, SOSTDC1, SAMD7, LY96, ARL13A,
ANKRD55, LRRC24, TPPP3, SCNN1D, GDPD3, GPR62, CCDC175, KCTD4, FADS6, ASCL1, NLRP9, EPO, TGM1, PGPEP1L, TMEM215, CRYGB, GPRC5D, KCNK15, HHIPL2, MMP13, FAM25A, HTR4, TMPRSS15, SPINT4, C17orf107,
KRT17, NGB, PAG1, TIGIT, ZMYND12, IRX4, LIMS3, TIFA, SOX11, ELK4, SLC37A3, QPRT, ARHGEF40, AIMP2, MARCKS, UBE2QL1, CEP170B, SLC26A6, EXPH5, CDH3, ZNF711, ZNF227, MYRF, IRS4, EPHB3,
ALAS2, CSDC2, FAM3C, PCDHB15, RTN4RL2, ARL16, TMEM63C, ANXA6, SPIRE2, GMEB2, CALB1, ZNG1A, AGL, NUP155, ZNF180, TAF1, CA11, VTCN1, GSTT2, PRKX, ZNF561, TXNDC12, CCDC18, ADAP2, KIAA1671,
SEMA3F, EIF4A3, CCDC12, USP8, GORAB, GPALPP1, KDM5A, KDM1B, TMEM276, LRRC8A, PAPSS1, MMP17, SEPTIN1

Decreased expression (107):
- LOC124902694 (uncharacterized LOC124902694)
- APLN (apelin)
- AMBP (alpha-1-microglobulin/bikunin precursor)
- TMC8 (transmembrane channel like 8)
- TFEB (transcription factor EB)
- ASB16 (ankyrin repeat and SOCS box containing 16)
- MYH15 (myosin heavy chain 15)
- RUNX3 (RUNX family transcription factor 3)
- MFSD6L (major facilitator superfamily domain containing 6 like)
- PTPRQ (protein tyrosine phosphatase receptor type Q)
- TIE1 (tyrosine kinase with immunoglobulin like and EGF like domains 1)
- HGD (homogentisate 1,2-dioxygenase)
- GPR162 (G protein-coupled receptor 162)
- FRS3 (fibroblast growth factor receptor substrate 3)
- PTX3 (pentraxin 3)
- NLRP2 (NLR family pyrin domain containing 2)
- CDH9 (cadherin 9)
- PDE6G (phosphodiesterase 6G)
- SNX17 (sorting nexin 17)
- PCDHGA8 (protocadherin gamma subfamily A, 8)
- HEYL (hes related family bHLH transcription factor with YRPW motif like)
- TP63 (tumor protein p63)
- ATP8B4 (ATPase phospholipid transporting 8B4 (putative))
- NOTCH4 (notch receptor 4)
- CIROZ (ciliated left-right organizer protein containing ZP-N domains)
- RASA4 (RAS p21 protein activator 4)
- CNR1 (cannabinoid receptor 1)
- TTC22 (tetratricopeptide repeat domain 22)
- ASMT (acetylserotonin O-methyltransferase)
- PYGO1 (pygopus family PHD finger 1)
- ACSBG2 (acyl-CoA synthetase bubblegum family member 2)
- TTLL13 (tubulin tyrosine ligase like 13)
- NAA80 (N-alpha-acetyltransferase 80, NatH catalytic subunit)
- ISL2 (ISL LIM homeobox 2)
- THBD (thrombomodulin)
- TTLL9 (tubulin tyrosine ligase like 9)
- ASB12 (ankyrin repeat and SOCS box containing 12)
- EPHA10 (EPH receptor A10)
- RBM20 (RNA binding motif protein 20)
- AP5S1 (adaptor related protein complex 5 subunit sigma 1)
- SLC60A2 (solute carrier family 60 member 2)
- PLD5 (phospholipase D family member 5)
- LAMA3 (laminin subunit alpha 3)
- TMSB15B (thymosin beta 15B)
- FAM86B1 (family with sequence similarity 86 member B1 (gene/pseudogene))
- TVP23C (trans-golgi network vesicle protein 23 homolog C)
- GNA11 (G protein subunit alpha 11)
- SPATS2L (spermatogenesis associated serine rich 2 like)
- GALNTL6 (polypeptide N-acetylgalactosaminyltransferase like 6)
- EEPD1 (endonuclease/exonuclease/phosphatase family domain containing 1)
- PYGB (glycogen phosphorylase B)
- TMEM222 (transmembrane protein 222)
- LIF (LIF interleukin 6 family cytokine)
- ANGPT1 (angiopoietin 1)
- SLC26A8 (solute carrier family 26 member 8)
- PLAG1 (PLAG1 zinc finger)
- SIGIRR (single Ig and TIR domain containing)
- DMPK (DM1 protein kinase)
- CLUL1 (clusterin like 1)
- GRIA1 (glutamate ionotropic receptor AMPA type subunit 1)
- ZNF592 (zinc finger protein 592)
- SORCS1 (sortilin related VPS10 domain containing receptor 1)
- ZC3H13 (zinc finger CCCH-type containing 13)
- TBC1D12 (TBC1 domain family member 12)
- JAM3 (junctional adhesion molecule 3)
- CDK11B (cyclin dependent kinase 11B)
- STON2 (stonin 2)
- RFC5 (replication factor C subunit 5)
- RNASET2 (ribonuclease T2)
- DPEP1 (dipeptidase 1)
- SLC4A1AP (solute carrier family 4 member 1 adaptor protein)
- MCAM (melanoma cell adhesion molecule)
- PCDHGB7 (protocadherin gamma subfamily B, 7)
- H2BC13 (H2B clustered histone 13)
- KIAA0040 (KIAA0040)
- SRC (SRC proto-oncogene, non-receptor tyrosine kinase)
- SF3A3 (splicing factor 3a subunit 3)
- HSD17B2 (hydroxysteroid 17-beta dehydrogenase 2)
- CCDC121 (coiled-coil domain containing 121)
- SPINK2 (serine peptidase inhibitor Kazal type 2)
- TMEM245 (transmembrane protein 245)
- EIF5A (eukaryotic translation initiation factor 5A)
- RPS27L (ribosomal protein S27 like)
- NAA10 (N-alpha-acetyltransferase 10, NatA catalytic subunit)
- ICE2 (interactor of little elongation complex ELL subunit 2)
- ZNF827 (zinc finger protein 827)
- MTRF1L (mitochondrial translation release factor 1 like)
- OSGIN2 (oxidative stress induced growth inhibitor family member 2)
- DVL1 (dishevelled segment polarity protein 1)
- TRMT11 (tRNA methyltransferase 11)
- CBR1 (carbonyl reductase 1)
- DLEU7 (deleted in lymphocytic leukemia 7)
- TNFRSF11A (TNF receptor superfamily member 11a)
- RNF43 (ring finger protein 43)
- GNB3 (G protein subunit beta 3)
- RSKR (ribosomal protein S6 kinase related)
- ALMS1 (ALMS1 centrosome and basal body associated protein)
- SLC41A1 (solute carrier family 41 member 1)
- ALAS1 (5'-aminolevulinate synthase 1)
- ZNF337 (zinc finger protein 337)
- ZMPSTE24 (zinc metallopeptidase STE24)
- ARHGEF11 (Rho guanine nucleotide exchange factor 11)
- KGD4 (alpha-ketoglutarate dehydrogenase subunit 4)
- DPYSL2 (dihydropyrimidinase like 2)
- RUMY3 (RUMY family member 3)
- RAB1A (RAB1A, member RAS oncogene family)
- TTLL3 (tubulin tyrosine ligase like 3)

Gene list: DACT1
dishevelled-binding antagonist of beta-catenin 1. The protein encoded by this gene belongs to the dapper family, characterized by the presence of PDZ-binding motif at the C-terminus. It interacts with, and positively regulates dishevelled-mediated signaling pathways during development. Depletion of this mRNA from xenopus embryos resulted in loss of notochord and head structures, and mice lacking this gene died shortly after birth from severe posterior malformations. Alternatively spliced transcript variants have been found for this gene. [provided by RefSeq, Jan 2012] (NCBI Entrez Gene Database, 51339)
